Gene set: Genes Up-Regulated In Expression In Cerebellum Of 6 Mon Ataxin-2 KO Spinocerebellar Ataxia 2 Mice GSE55177
Species: Mus musculus
Database: Enrichr library HDSigDB Mouse 2021
Study: GSE55177
Set type: gene signatures collected for Huntington's disease research
Resource: https://www.hdinhd.org/

Genes (208):
Abhd1, Abhd17b, Ablim1, Ablim3, Actl6b, Adamts18, Ager, Agfg2, Anks3, Ap2a1, Arf5, As3mt, Bcl2l11, Bloc1s6, Brd8, Calm3, Camk4, Ccdc63, Ccdc88c, Ccnjl, Cdon, Cemip, Cemip2, Cep164, Cfap300,
Chl1, Cidea, Cisd2, Clptm1, Clvs1, Cnnm1, Cntn4, Col27a1, Cox7b2, Csmd3, Cttnbp2, Dach2, Daglb, Dctn4, Decr1, Dennd6b, Dmpk, Dnmt3a, Dtx1, Eif2s2, Epb41l1, Epb41l4a, Epb41l4b, Exd1, Extl3,
Eya2, Fabp7, Fam227b, Fancf, Fgd4, Fkrp, Frmd6, Fscn1, Fut10, Galc, Gcnt1, Golga7b, Golm2, Greb1, Gsg1l, Gzmm, Hmcn1, Homer2, Hyou1, Ift46, Igf1r, Igsf9b, Il20rb, Irf3, Isoc1,
Jag1, Kcnc1, Kcnip2, Kcnj11, Kirrel3, Klhl32, Krt24, Lamc2, Lemd1, Lpcat1, Lrba, Lsm8, Manba, Map1a, Mapkbp1, Matn4, Mbtps2, Med13l, Med29, Mios, Mmp24, Mon2, Mss51, Myh7b, Myt1l,
Nab1, Nadsyn1, Nav2, Ncor2, Necab1, Necab3, Nedd4l, Noc3l, Nol4, Nol4l, Nol7, Nosip, Nt5c1b, Nup210, Nup62, Nxn, Opalin, Pcdh1, Pcolce, Pfn1, Phf20, Pi4ka, Pigt, Pik3r1, Pla2g4e,
Plekhg4, Pogz, Prkag2, Prkd2, Prmt3, Prune2, Pttg1, Pus7, Pxdn, Rad23b, Rassf2, Rb1, Rbm28, Rbm39, Rhov, Riok3, Rnf122, Rnf41, Rnls, Rpap1, Rpl13a, Rps9, Rsph10b, Runx1t1, Ryr3,
S100a6, Saal1, Scaf1, Sdc4, Sdk1, Sema6d, Sergef, Shoc2, Sik2, Sik3, Slc20a1, Slit3, Smpd4, Snrpn, Snurf, Snx22, Sorbs1, Sox11, Speg, Spire1, Src, Ssbp2, St14, St8sia3, Stap2,
Stk35, Stx3, Sult2b1, Svep1, Syndig1l, Synm, Syt17, Sytl2, Tecpr1, Tenm2, Tex14, Tle1, Tmco6, Tmem143, Tmem267, Tmem63c, Tmem87a, Tnik, Tomm7, Top2a, Trappc6a, Tsc22d1, Tti2, Ublcp1, Umad1,
Usp8, Vwa7, Yy2, Zbtb44, Zfta, Zic4, Zmynd8, Zscan29
